Set: GSE93918 2 V 0 CLOZAPINE MOUSE
Species: Mus musculus
Database: Enrichr library RummaGEO DrugPerturbations 2025
Study: GSE93918
Set type: genes differentially expressed after treatment with a drug or compound
Resource: https://rummageo.com/

Up-regulated or higher (55):
- B4galt2 (UDP-Gal:betaGlcNAc beta 1,4- galactosyltransferase, polypeptide 2)
- Htr2a (5-hydroxytryptamine (serotonin) receptor 2A)
- Fat3 (FAT atypical cadherin 3)
- Sh2b2 (SH2B adaptor protein 2)
- Sdk1 (sidekick cell adhesion molecule 1)
- Usp2 (ubiquitin specific peptidase 2)
- Ciart (circadian associated repressor of transcription)
- Chrm1 (cholinergic receptor, muscarinic 1, CNS)
- Nrxn2 (neurexin II)
- Ppm1j (protein phosphatase 1J)
- Asb1 (ankyrin repeat and SOCS box-containing 1)
- Ca4 (carbonic anhydrase 4)
- Lbhd2 (LBH domain containing 2)
- Gpd2 (glycerol phosphate dehydrogenase 2, mitochondrial)
- Epop (elongin BC and polycomb repressive complex 2 associated protein)
- Stag3 (STAG3 cohesin complex component)
- Ttc9b (tetratricopeptide repeat domain 9B)
- Amz1 (archaelysin family metallopeptidase 1)
- Adcy5 (adenylate cyclase 5)
- Susd5 (sushi domain containing 5)
- St6gal2 (beta galactoside alpha 2,6 sialyltransferase 2)
- Neurl1a (neuralized E3 ubiquitin protein ligase 1A)
- Necab2 (N-terminal EF-hand calcium binding protein 2)
- Pld3 (phospholipase D family member 3)
- Ddn (dendrin)
- Uchl1 (ubiquitin carboxy-terminal hydrolase L1)
- Rec8 (REC8 meiotic recombination protein)
- Dbp (D site albumin promoter binding protein)
- Camk2a (calcium/calmodulin-dependent protein kinase II alpha)
- Scube1 (signal peptide, CUB domain, EGF-like 1)
- Rtn4r (reticulon 4 receptor)
- Slc25a23 (solute carrier family 25 (mitochondrial carrier; phosphate carrier), member 23)
- Jsrp1 (junctional sarcoplasmic reticulum protein 1)
- Myh7 (myosin, heavy polypeptide 7, cardiac muscle, beta)
- Grik5 (glutamate receptor, ionotropic, kainate 5 (gamma 2))
- Rragd (Ras-related GTP binding D)
- Emilin2 (elastin microfibril interfacer 2)
- Ccdc85c (coiled-coil domain containing 85C)
- Pmepa1 (prostate transmembrane protein, androgen induced 1)
- Mink1 (misshapen-like kinase 1 (zebrafish))
- Hrh3 (histamine receptor H3)
- Marchf9 (membrane associated ring-CH-type finger 9)
- Bid (BH3 interacting domain death agonist)
- Tnnc1 (troponin C, cardiac/slow skeletal)
- Epha8 (Eph receptor A8)
- S100a6 (S100 calcium binding protein A6 (calcyclin))
- Tle3 (transducin-like enhancer of split 3)
- Dpp6 (dipeptidylpeptidase 6)
- Olfm2 (olfactomedin 2)
- Cnih2 (cornichon family AMPA receptor auxiliary protein 2)
- Nr1d1 (nuclear receptor subfamily 1, group D, member 1)
- Ppia (peptidylprolyl isomerase A)
- Atxn7l3 (ataxin 7-like 3)
- Tafa5 (TAFA chemokine like family member 5)
- Megf11 (multiple EGF-like-domains 11)

Down-regulated or lower (8):
Adi1, AW554918, Chordc1, Ddx5, Dnaja1, Hnrnpu, Nup58, Tpgs2
